# CPC004 VCAP 24H-paclitaxel-10.0

Organism: Homo sapiens
Source: Enrichr library LINCS L1000 Chem Pert
Set type: genes differentially expressed after treatment with a drug or compound
Resource: https://clue.io/

Up-regulated or higher (30):
- APAF1 (apoptotic peptidase activating factor 1)
- APOC4 (apolipoprotein C4)
- ASB1 (ankyrin repeat and SOCS box containing 1)
- ASH1L (ASH1 like histone lysine methyltransferase)
- ATP5MJ (ATP synthase membrane subunit j)
- CDKL5 (cyclin dependent kinase like 5)
- CHIC2 (cysteine rich hydrophobic domain 2)
- CIC (capicua transcriptional repressor)
- CLDN9 (claudin 9)
- COL5A1 (collagen type V alpha 1 chain)
- CYP2D6 (cytochrome P450 family 2 subfamily D member 6 (gene/pseudogene))
- DEGS1 (delta 4-desaturase, sphingolipid 1)
- EGFR (epidermal growth factor receptor)
- ELMO1 (engulfment and cell motility 1)
- FERMT2 (FERM domain containing kindlin 2)
- FRAT1 (FRAT regulator of Wnt signaling pathway 1)
- FUBP1 (far upstream element binding protein 1)
- GAPDH (glyceraldehyde-3-phosphate dehydrogenase)
- GDPD5 (glycerophosphodiester phosphodiesterase domain containing 5)
- GPATCH3 (G-patch domain containing 3)
- GPR25 (G protein-coupled receptor 25)
- GUCA2B (guanylate cyclase activator 2B)
- HROB (homologous recombination factor with OB-fold)
- LAGE3 (L antigen family member 3)
- LYRM1 (LYR motif containing 1)
- OXCT1 (3-oxoacid CoA-transferase 1)
- RPN1 (ribophorin I)
- STAT5B (signal transducer and activator of transcription 5B)
- TFDP1 (transcription factor Dp-1)
- ZC2HC1C (zinc finger C2HC-type containing 1C)

Down-regulated or lower (10):
- CCNC (cyclin C)
- TMEM106C (transmembrane protein 106C)
- NRIP3 (nuclear receptor interacting protein 3)
- SMNDC1 (survival motor neuron domain containing 1)
- PARD3 (par-3 family cell polarity regulator)
- LONRF3 (LON peptidase N-terminal domain and ring finger 3)
- NR2E3 (nuclear receptor subfamily 2 group E member 3)
- NR0B2 (nuclear receptor subfamily 0 group B member 2)
- RIPOR1 (RHO family interacting cell polarization regulator 1)
- PCLAF (PCNA clamp associated factor)
